Organism: Homo sapiens
Source: Harmonizome dataset LINCS L1000 CMAP CRISPR Knockout Consensus Signatures
Set type: gene perturbation
Association: gene-gene associations by differential expression of gene A following perturbation of gene B
Measurement: gene expression by L1000 assay

Increased expression (248):
MX1, CYP4B1, IFI6, LGALS3BP, MAGEA3, HSPB8, HSPB1, HSPA1A, EIF1AY, IFI27, JCHAIN, IFIT1, KLK10, BIRC3, RND3, ISG15, IFIT3, DNAJA3, ATF3, NUPR1, CD40, RSAD2, TPD52, BEX1, IFI44L,
TRIB3, IRS1, OAS2, KDM5D, ADGRG2, IFI44, SPTAN1, BTG2, LEF1, LY96, SULT1C2, CHI3L2, CASP10, MAGEA12, NIT1, CXCL10, CEACAM1, PRAME, SPTBN1, CAV1, TMBIM1, BAG3, UPP1, IRF7, STC2,
CRYAB, ADM, HDAC9, ISG20, MT1X, SLC30A1, DUSP5, CFB, MIR22HG, SLC2A1, KLK11, ELF1, UTP14A, JMJD6, PLA1A, HPGD, MX2, IRF9, RFX5, RALBP1, SORD, MLLT11, AMOTL2, MALL, POU2AF1,
HOXB7, IFIT5, HERC5, ENTPD1, TMEM243, CDCA4, YWHAE, MYOF, CEACAM7, AIM2, INPP4B, ITGA4, ASNS, WBP1L, RHOB, SSX1, ST6GALNAC2, GPNMB, HMGCS2, LGALS1, H2AC6, NSG1, RBM34, IFIT2, HOXB2,
CCL19, RIOK3, PPP1R3C, CHP1, H2BC5, GPRC5A, CALCOCO2, SEZ6L2, OAS3, OAS1, IFIH1, DDR2, MVP, MARF1, GSTO1, GAPDH, HERC6, CD38, SP100, TENT5A, SYNPO, SP110, KLF5, CYP2B6, COQ8A,
NRCAM, ALCAM, NAT1, NFE2L1, RTP4, SERPINB9, RELB, FXR1, ESR1, CDC42SE1, BBX, SCUBE2, GADD45A, MYO1C, SYNM, ABLIM1, SLC7A8, IFI35, LAMP3, SLC7A5, H2BC12, MS4A1, LY75, HK2, RAB8A,
ANXA3, CARMIL1, EGR1, SEPHS2, ZBTB38, CAMSAP2, ZBED2, RRAGC, LYPLA1, RRAS, TM4SF1, DDX3Y, MAGEA4, CEMIP2, LMO2, DUOX2, TIPARP, RIGI, DERA, CYB5R1, CSRP2, GLOD4, ESRP1, ADIRF, MALT1,
MAGEA1, IL6ST, PLA2G2A, TFB2M, ITSN2, IRF6, ATP6V1C1, FRZB, HHEX, ZNF652, STAT1, CDV3, NGRN, MLLT3, MRPS30, CTSH, PDCD4, SPR, RAPGEF2, IL13RA2, TNS1, CXCL13, HSPE1, SELL, THBD,
PLIN2, CCP110, MRPL18, CXCL11, NIBAN1, RAB29, HSPH1, DYNLL1, CRIP1, SNX11, DCHS1, CKS2, RRAGD, SOCS1, PLS3, TPD52L1, CFH, ITPKB, ADRA2A, ATP6V0B, WBP2, RUBCN, RNF144A, USP18, IL32,
EAF2, LGALS2, ACTB, STEAP1, HEATR1, RSL1D1, TFDP2, TRIM8, RHBDF1, EIF3J, FGFR2, EIF3M, SWAP70, NBR1, LUC7L3, STON1, TPST2, SNAP23, PLVAP, FAM30A, GATM, BEX4, EGLN1

Decreased expression (250):
POSTN, PCNA, SNCA, PTN, SFTPA2, ABCG1, SMC1A, ASRGL1, CYB561, PFKL, IMPA2, SRGN, TOR1A, IFRD2, RARRES1, NRGN, NR2F1, BBOX1, CPVL, IFITM3, SPA17, COL6A3, LGR4, KRT7, NTS,
KBTBD11, HMGB3, IL17RB, DHFR, COL1A2, LOXL1, PTPRD, TNC, RXRA, TFPI, SH3GLB2, CREG1, EREG, ACTA2, NSMF, TOX3, DDAH1, TBC1D31, CXCL12, CX3CL1, LGR5, PTGIS, EMX2, TAGLN, SLC22A4,
NUP210, COLEC12, IDH2, DGKZ, XIC, SPON1, POLR2D, CCND2, VCAN, ADO, MED22, RFC5, AZU1, DUSP2, NELL1, PLXNB1, GNAQ, PLAT, CDH6, B4GALT5, HS3ST2, CCL18, SFTPB, APBA2, TLE4,
SELENOP, TST, PSMD3, RNF130, ACAD8, SLC1A3, AKR7A3, FASN, PLLP, FST, TSPAN12, BRD3, CALML5, FOXG1, C1QTNF3, TBL1X, SPTSSA, TPI1, TFF3, STK39, GINS2, LIMCH1, DKK3, MRPS2, PRDX2,
TLR4, C14orf132, KRT17, TMX4, ZNF331, C11orf71, IRX5, MAL, CAMK2B, S100A7, CRYL1, CST3, ARHGAP26, RAD23B, B9D1, DHCR7, SCNN1A, PRR7, PLXNA1, GALNT11, ATP2A2, RNASE2, ASCL1, TMEM231, MLEC,
TYMS, AGPAT2, NMU, CRY1, ENDOG, KIF15, ANKRD36, CETN2, TRIB2, MIPEP, PMPCA, PTPRN2, CST7, CIAPIN1, CFD, DEGS1, TRAF4, SMARCD3, TTC38, KIF1B, CSNK1E, GLB1L2, ADORA2B, PRTN3, YBX3,
CRNKL1, SLC47A1, TUBB4B, GNB2, DCLK1, GOLGA8A, FOXC1, SCARB1, AQP4, XK, SIRT3, RMI1, HSDL2, KIF20A, PAPSS2, TMSB15A, ASPH, RALGDS, P3H2, CLDN10, LCP2, TUSC3, EPCAM, EVL, GRB7,
GDPD5, PNMA2, CYTL1, FAM216A, VPS13A, SOX11, INHBA, ADAMTS5, COL18A1, ZCCHC24, MICU2, IFITM2, GRK2, OLR1, CLCN4, THBS2, ITM2A, VOPP1, RBPJ, CDT1, AP3M2, FARP1, SLC25A6, ICMT, YPEL1,
SLC23A2, PXDN, GMDS, ADISSP, CX3CR1, GNAS, CACNA1D, BASP1, CRLF1, PRPF4, OLIG2, COG7, FGG, TCF25, SERPINB6, ALDH4A1, CDKN1B, HEPH, SLC3A1, NBEAL2, GINS1, GRIA1, SPOCK2, COPS7A, SLC6A1,
DDHD2, MXRA5, MUC5AC, HAL, TRMT5, LRP3, SNRPB, HSP90B2P, MCM5, TLE1, KIF1A, AKR1C2, FGB, FECH, SEC16A, ABCA2, SMCO4, CAPN15, TSPOAP1, PKIG, HAUS7, CDC45, BTF3P11, CSPG5, TFDP1

Gene list: DNM1
dynamin 1. This gene encodes a member of the dynamin subfamily of GTP-binding proteins. The encoded protein possesses unique mechanochemical properties used to tubulate and sever membranes, and is involved in clathrin-mediated endocytosis and other vesicular trafficking processes. Actin and other cytoskeletal proteins act as binding partners for the encoded protein, which can also self-assemble leading to stimulation of GTPase activity. More than sixty highly conserved copies of the 3' region of this gene are found elsewhere in the genome, particularly on chromosomes Y and 15. Alternatively spliced transcript variants encoding different isoforms have been described. [provided by RefSeq, Jul 2008] (NCBI Entrez Gene Database, 1759)
Link: https://ncbi.nlm.nih.gov/gene/1759
